Set: CS-917
Species: Homo sapiens
Database: Enrichr library LINCS L1000 Chem Pert Consensus Sigs
Set type: genes differentially expressed after treatment with a drug or compound
Resource: https://maayanlab.cloud/sigcom-lincs/#/Download

Up-regulated or higher (243):
STEAP1 SUMO3 ENPP2 ADAM28 PRR15L TIMM9 MOXD1 ARHGEF3 GATA3 ZNF652 RNASE6 HPGD FAR2 EAPP CRK GRB7 PLN CA12 RBBP8 SPC25 CNIH1 OLFM1 RWDD1 OAS1 ADM
SLA DPYSL2 TPGS2 CGRRF1 GPR37 MAD2L1 OXA1L SLC39A8 SPINK5 UBE2E1 ADH5 KRT2 PRODH COXFA4L2 ITGB3BP DAAM1 GYPC GEMIN2 RMND1 PPP2R3C MED6 LRIF1 AP5M1 SDC2 LSM2
MRPL13 GCA PLIN3 MEF2C PLCB1 SCGB2A1 LST1 PRPS2 GK NETO2 RAPGEF5 CCNE2 ITGAE SPON2 DCUN1D1 PAK1 KCTD12 TAGLN2 SFTPC WFDC2 EMX2 TYRP1 HEY1 RUBCNL GUCY1B1
MZT2A BBOX1 CFI PIGC SLC25A46 GPX2 GPC3 CXCL14 THBS2 SDC1 GPNMB PUDP PLEKHF2 LY86 MDK CRYZ CCNC MREG CAVIN3 HLA-DOB CD1C LYZ OXTR CCDC59 LSM5
MRPS33 XPO7 DCPH1 SLC7A11 FZD6 NUP37 TFPI HILPDA GALNT6 ZNF267 DPYD UVRAG EVI2A MCTS1 CORO1A CLIC2 STRN3 ALDH1A2 ESR1 SERPINF1 RMI1 MAP2K6 TBC1D9 SPINK2 RHOB
LY96 CD53 TMEM70 MS4A6A MDFIC F2RL1 SPP1 GUCY1A1 LMO2 CYB5A PLSCR4 PODXL CKS2 PLK1 EEF1A2 ATP6V1D TPRKB ZNF430 EIF2S1 ST3GAL5 UQCR11 POLE2 DMAC2L PLEKHJ1 TCEAL1
IFI27 PLXNC1 SPTSSA MSMO1 TAF9B CASP2 GATM S100A8 RAMP1 LPAR1 CSRP2 CENPX GMNN LDB2 CYB5R2 TRAPPC3 SSR3 LYPLA1 IFIT1 SWAP70 TIMM17B EXOC5 HCLS1 SYNGR2 MX2
DNAJC15 ALCAM LYN ANO10 HOPX NXT2 PSMA3 ZNF217 CSTA FILIP1L CEMIP TRAPPC2 MRPL39 NEBL MRPS28 PSMC6 COMMD8 CDKN3 BCL11A EPN2 HSD17B7 SRGN DIPK1A ECT2 MPZL2
IFI16 PBK LAMTOR3 C4BPA RELN RHOH RPA3 MED21 TYROBP NDNF CNOT4 MAN1A1 CRABP1 CDK14 PFDN4 HSPA4L CD200 BCL10 THBD CD93 GMFG MNAT1 SCAND1 MTERF3 S100A9
UGCG TFF3 HCK MAP7 APOLD1 STK17A RBX1 TACSTD2 MUC5B CPVL RBM3 CYP4B1 ANKRD46 SELL TRAPPC2L FBXO28 ARHGDIB TM2D3

Down-regulated or lower (245):
ABAT, ABCC1, ABCC10, ACADVL, ADCY2, AKAP12, AKAP9, AKR1B1, ALDH1A3, ALDH2, ALDH6A1, AMIGO2, AMOTL2, ANKRD10, ANKRD11, APOD, ARAP1, ARFGAP3, ASNS, ATF4, ATP1B3, ATP2A2, ATP9A, AZU1, CADM1,
CAPN2, CASP10, CCDC92, CCL4, CCL8, CCNL1, CDA, CDK5RAP3, CDR2L, CES2, CHAC1, CHD4, CLC, CLIC3, COL16A1, COL4A1, COL6A1, COL9A3, CPM, CPSF1, CRISP3, CRISPLD2, CSGALNACT1, CTDSPL, CTNNA1,
CTSB, CTSZ, CUX1, CYP1B1, DAAM2, DBN1, DDX3Y, DGAT1, DLX2, DMTF1, DMXL2, DNAJA3, DNM1, DSP, DSTN, DVL1, E2F2, EGR1, EIF1AY, EIF3A, EIF4H, EIF5B, ELANE, EML3, EPS8L2,
FADS3, FAM168B, FAM171A1, FBP1, FKBP11, FNDC3B, FOSB, FOXC1, FTH1, G0S2, GABARAPL1, GABRE, GABRP, GLG1, GLS, GNA11, GNAS, GOLGA8A, GOLM1, GPD1L, GPI, GPX3, GRWD1, GZMA, GZMB,
HBEGF, HDC, HNRNPH3, HOXB2, HSPA9, HSPG2, ID1, ID4, IFITM1, IFITM2, IFITM3, IFNG, IGFBP5, IGLL1, INHBA, IRS2, ITPR3, JAG1, JMJD6, KANK2, KAZN, KDM5D, KIF13B, KIF20A, KLF5,
KLF9, KLRC3, KRT16, KRT17, LAMB1, LAMP1, LAPTM4B, LCN2, LGALS3BP, LGR5, LIF, LMNA, LTBP3, MAGEA3, MAGEA6, MAMLD1, MAN1C1, MAN2C1, MCM7, MET, MGP, MLXIP, MMP7, MPPED2, MS4A3,
MT1F, MT1G, MT1H, MT1X, MT2A, MTMR11, MXI1, MXRA7, NBL1, NBPF10, NFATC3, NISCH, NOP2, NOP53, NPIPA1, NPY, NR4A2, NUPR1, NXF1, PAM, PBXIP1, PCNA, PDE4DIP, PER1, PFKFB3,
PFKM, PGGHG, PILRB, PLAAT3, PLCB3, PLEC, PLOD1, PLXNB2, PMEPA1, PRKAR2B, PRKCA, PRKCZ, PRTN3, PTBP1, PTCH1, PUF60, PYGB, RABEP2, RBM34, RBM4, RCBTB2, RERE, RHOBTB3, RPS4Y1, RRBP1,
S100A10, S100A2, S100P, SAT1, SCD, SCPEP1, SCRIB, SERPINB2, SF3B2, SFRP1, SIDT2, SIRT3, SLC4A4, SLC7A1, SLC7A5, SMAD7, SMURF1, SOBP, SORBS1, SRRT, SRSF6, SST, STAT4, SULT1A1, SYNM,
TARP, TCF7L1, TGFB1, TLR4, TM4SF1, TNFAIP2, TNFSF10, TNS3, TPD52, TPM2, UPF3A, VAMP1, VEGFA, VNN1, VPS16, VTCN1, XPNPEP1, ZC3H12A, ZDHHC11, ZZEF1
